CRCGN017_MCF10A.TP53.M_24H:E16
Homo sapiens, Harmonizome dataset Carcinogenome Chemical Perturbation Carcinogenicity Signatures

tetrakis(hydroxymethyl)phos-phonium chloride 101.47 um perturbation at 24 h in MCF10A.TP53.M (Carcinogenome)

Set type: small molecule perturbation
Association: gene-small molecule perturbation associations by differential expression of gene following small molecule perturbation
Measurement: gene expression by L1000 assay

Increased expression (390):
NUCB2, HYOU1, WFS1, SQSTM1, SLC35B1, TXNRD1, GLRX, HMOX1, RPN1, PSMD2, CRELD2, RAP1GAP, LRP10, GHR, TM9SF2, ARHGEF2, MLLT11, ECH1, TXNDC15, MANF, TNIP1, TPM1, MYL9, TIMP2, SLC16A2,
COPG1, DUSP14, TICAM1, STXBP1, WIF1, ITFG1, HSPA1B, CXCL2, PDIA6, AGR2, GFOD1, HBB, ABHD4, UBQLN2, MAMLD1, FKBP14, COMP, CANT1, FLRT1, ABCC5, STT3A, GPC1, NOL3, FOS, OXSR1,
DNAJB2, GPX2, IRGQ, SLC2A6, SPINT1, AP1G1, AMOTL2, EPN2, ADRB2, LOC114841035, TRIM16, PLA2G15, MUC13, GPR137B, FOXO4, FAT1, RELB, ABCC1, GCNT3, BDKRB2, DBN1, CDK2AP2, CALCOCO1, PPP2R5B, PLSCR3,
PDIA4, WASHC5, MINDY1, RHBDF1, BLVRB, TMEM59, SLC75A1, SFRP5, EIF2AK3, FEM1C, QSOX1, MEAK7, CSRP1, CASP2, COL9A2, VEZT, RABAC1, PLK2, SERPINB8, P3H1, DHRS7, BNIP3L, MYH9, HSPA1A, SIL1,
CHPF2, DNAJA2, TACC2, STIM1, DOK7, IFI6, FBN2, UCHL1, ALDH1A1, GFPT1, CHAD, SYNE2, CRELD1, POC1B-GALNT4, CYB5R2, TUFT1, OSBP, GTF3C1, ATP12A, HBA1, COPZ2, P4HA2, HSPA5, DNAJC3, C2CD2,
ARHGEF28, PHKA1, MFAP5, RAB26, TMEM127, RBKS, EML1, HEY2, SARAF, SLC2A1, CLTC, MAP1B, PLEKHB1, NECAP1, PTGFR, FBLN2, TM9SF3, CNN1, WDTC1, BPIFA1, PPIB, SSR3, ALG11, LCAT, EIF2S3,
SLC35F6, OPTN, CREB3L1, MFSD1, UNKL, UBFD1, KLC3, GALNS, CX3CR1, PODNL1, ZNF14, NPDC1, CCND3, SERPINB7, CD55, EGF, ATP2A2, TMEM40, PPP2R3A, NACAD, DNAJC10, DDA1, DNAJB9, CHST7, OSBPL2,
PANX1, LRIG2, CEACAM5, FAM110B, TMEM50A, ACHE, TTLL7, ATP1A2, OS9, BNIP3, CYP4F11, TSLIG3A, TMEM41B, PRRC1, RHBDF2, MAFG, MX1, FGL1, SIN3B, HHIPL2, EHD1, HERPUD1, CYB5R1, TSPAN1, FABP3,
EFS, POLD4, TUBB6, SEC62, ATP6V0B, ATP7B, ATOSB, APOL2, ADCY9, EMC7, CRYGB, PLLP, LOC100652777, KAZN, TLCD3A, STIMATE, AHCYL2, GSPT2, SERPINB2, SLC35A3, RABEP2, SPSB1, PCBP3, PTPN1, KCTD14,
ARID5A, SLC44A4, EDN1, ZC3H12A, MVP, LMTK1, RUSC2, CCN2, MCOLN1, ACTR8, TMEM50B, GMPPB, RTN3, TNFAIP1, ARHGEF5, ARHGAP17, SDF2L1, XPNPEP1, BRF2, ABCG2, NOMO3, TALDO1, KEAP1, CEMIP2, MUC4,
ARL4D, B4GALNT1, GLRB, NFE2L1, PGRMC1, ISG20, PSEN2, EFR3B, SSPN, MSLN, SYNDIG1, MUC5B, DKK3, SEC24D, DERL1, RNF122, CLEC4M, DERL2, NRIP2, APOL1, KIAA0930, KLK1, MUC1, ACADVL, LOC102724428,
SLC13A4, SYNC, TMPRSS5, OCLN, PITPNM1, FCHO1, SLC6A14, CDIPT, PFKFB3, CRIM1, MAP2K3, PGPEP1, LMF1, RAB15, GGTLC1, CEPT1, GOLT1B, GDI1, ICAM1, NEIL1, RIPOR1, RAB1B, ASB1, GREM1, DNAJC17,
PAMR1, NXPE3, CAVIN3, DCTN6, AVEN, TMEM120B, CYP2A7, HECTD3, FLRT2, CAPN1, CDPF1, WNT11, AGO4, SLC12A4, CCPG1, IL22, YIPF1, UPK1B, PTPN6, TMBIM1, RHOQ, ENSA, AXIN1, EBI3, PPP3R1,
ECM1, CHST4, DRAM1, TRIM8, CTSL, HERC6, CCDC9, ACTG2, REX1BD, IL32, PRKAG2, PSG6, TRAK1, GDPD5, HDGFL3, ABL2, PHF21A, PRSS8, MAP1LC3B, ADAP1, KIF3C, ZMPSTE24, SULT1A2, STX5, MACF1,
GASK1B, HDLBP, CSDC2, ARPIN-AP3S2, MSTO1, STAT2, CD37, SLC4A3, LIMS2, PLN, RASAL1, MUC5AC, MISP, ACKR3, ELMO2, SLC38A12, VAT1, SLC12A2, PYHIN1, UGDH, PLEKHS1, FOSL2, DIP2A, IGFBP3, MATN2,
FOLH1, SLC11A2, IFT27, NCAM2, IGF1R, MYBPC3, ABI3BP, SLC35D1, SLC39A14, IL1RAPL1, CDC42EP2, SMIM41, SERPINE1, POMGNT1, CNTNAP1

Decreased expression (381):
KIF14, PSRC1, CCNB2, DCK, KIF20A, SLC5A6, UBE2C, TOP2A, EZH2, CDC20, ASPM, CDK1, CCNA2, NUSAP1, CDC45, NCAPD2, STMN1, DLGAP5, CENPA, TTK, PLK1, BIRC5, LBR, DBF4, POLE2,
HMMR, KIF18A, KIF11, FBXO5, FOXM1, SPC25, CDCA3, AURKA, TROAP, KIF15, TPX2, MAD2L1, OIP5, NCAPH, PSMG1, HOXA5, PARPBP, KIF4A, SMC4, CDCA8, TARBP1, HJURP, NEK2, KIF23, PBK,
DEPDC1, CDKN3, CEP55, YEATS4, NDC80, ITGB3BP, SPAG5, AURKB, RACGAP1, ASF1B, OXCT1, FANCI, SKA1, MYBL2, PTTG1, CDK4, SUV39H1, PRC1, TACC3, NEIL3, ERCC6L, HADH, CKAP2, DNM1L, BORA,
C1QBP, TRIP13, MKI67, DTYMK, PAFAH1B3, CCNF, RNF167, DNMT1, CCNB1, NUP37, CDC25C, SPDL1, CD320, CENPU, RAD51AP1, UBR7, FIRRM, USP39, GINS2, NCAPG, HMGB2, KRT14, PCNA, CKS2, CENPF,
CENPN, NUCKS1, CENPS-CORT, HSPD1, SMYD2, PSME1, PIMREG, DNA2, WAPL, SNRPE, NCAPG2, EXO1, CCNB1IP1, ZWILCH, SNX5, DSN1, RFC5, GTPBP8, SNRPA, GEMIN2, NCAPD3, FABP5, MBIP, LSM6, ACTR6,
MNAT1, CENPE, DNAJC9, DNAJC15, CASP8AP2, RMI1, ACOD1, PLK4, NUP54, PSIP1, DHFR, NPM3, MPHOSPH9, NDUFA10, MCM6, DCTD, YKT6, SLC37A4, USP1, MRPS16, HOXA7, UBA2, MKKS, KIAA0586, VRK1,
SLC35F2, ARHGAP11A, PARP2, GTF2A2, TMPO, CDC25B, HMG20B, HMGB1, MCM9, MRPL12, ZNF83, GINS1, SDHB, RFC3, UBE2S, TRMT5, PRPF4, RPL39L, KANSL1, SNRPB, UCHL5, CTNNAL1, RPA3, CLPX, DSCC1,
DCP2, MOCS2, HMGN2, TIPIN, INTS14, FASTKD3, METTL4, APPL1, MIS18A, KYAT3, OXSM, ATAD2, GPN3, NOC2L, SLC2A4RG, LMNB1, PPA2, ANP32B, HDAC2, CENPC, POLG2, PCLAF, THYN1, KPNA2, DUT,
CDT1, CCT4, MCM5, TUBG1, IMPDH2, MCM3, DONSON, BRIX1, NUP85, GGH, TBP, TASOR, CAAP1, ZBTB35, SUMF2, NELFCD, LAGE3, NUP43, ZFAND1, DDX50, KNTC1, EXOC1, PRELID3B, KIF18B, GTSE1,
MDH1, CHAF1A, KIF20B, COASY, CYCS, NOL11, LSM5, CDCA4, PMS1, CUL1, TSPAN6, FKBP5, CYREN, UNG, LANCL2, TMEM38B, BACE2, IARS2, WRAP73, CBX3, SUZ12, TDP1, ETV1, ZDHHC6, RPL35,
AHCTF1, AP2S1, RCC1, SNX10, POLE, MCM7, PDSS1, TSC22D3, KIFC1, CETN3, NUP205, ZNF274, FAM216A, RPL22, METTL18, ICE2, RPIA, NUP107, ZMYM1, PPP2R3C, SNUPN, HMG20A, LETMD1, C2CD5, CHEK1,
LARP7, POT1, RBMX, MRGBP, ACYP1, MTPAP, SELL, CSTF3, PCF11, UQCR10, KRR1, KATNA1, BUB1, GTF2H4, RAB33B, GRSF1, EXOSC8, CHEK2, SNX6, XPO1, PRKAG1, SDHAF3, LTF, ECHDC1, POLR1A,
NEMP1, HAUS4, RFC2, ANKRD10, CMC2, FUS, ITGAE, MGP, AAAS, ANP32A, IGFLR1, RFWD3, AHCY, BCL7B, DTL, ANP32E, ENPP2, CAPZB, NPM1, LRIG1, MAT2B, MMS19, ABCE1, CAND1, TK1,
OSGEPL1, CCNG1, MORC3, DARS2, PDCD2, UXT, RBM34, TP53RK, PAICS, ZNF148, RAN, MCM10, COMMD8, CBR4, APEX1, SUPT16H, SLC39A1, COQ3, TAF5, NUP42, GPHN, GGCT, CLEC10A, HLTF, SAE1,
SRP9, INTS12, ARPC1A, DDX46, DPYD, RPS7, CXCR3, PPIE, POLR2M, IRF8, POLA2, FIP1L1, PDCD6, TFB2M, TMX1, RPS5, MSH2, COQ2, NAT10, TCOF1, PCBD1, LSM2, E2F8, HAT1, AKAP11,
MAGEC2, S100A2, CDKN2AIP, TEX30, LSM4, RUVBL1
